Organism: Mus musculus
Source: Enrichr library RNAseq Automatic GEO Signatures Mouse
Set type: genes differentially expressed between conditions of a GEO RNA-seq study

Up-regulated or higher (249):
Serpine1, Ctsw, Ccdc85b, Fbxl15, Nme4, Mcrip1, Il24, Hsp25-ps1, Chchd6, Mcrip2, Dgcr6, Gm13397, Pafah1b3, Lama3, Dohh, Exosc4, Bax, Med29, Prdx5, Metrn, Tsen34, Dipk1b, Nudt22, Gm19244, Ss18l2,
Polr2l, Sfn, Dusp5, Arhgdig, Ppp1r35, Cmtm7, Rbis, Wdr18, Timm13, Cnfn, Gm20620, Rps27, Fam221b, Ggct, Krt17, Rps27rt, Rabac1, Tarbp2, Cntfr, 2200002D01Rik, Dpm3, Mrpl28, Hcfc1r1, Tmem205, Cldn4,
Pold4, Tmem258, Atp5mc2, Zfp771, Prodh, 1110065P20Rik, Txnrd2, Rpl31-ps12, Elob, Cyc1, Mpv17l2, Hint2, Fastk, Dctpp1, Rpl7a-ps14, Gtpbp6, Gfus, Ap2s1, Plekhj1, Acads, Bok, Krt4, Krt73, Comtd1, Aup1,
Spire2, Rex1bd, Rpl39l, Manbal, Lypd2, Ndufa11, Gale, Mrps11, mt-Atp6, Srrd, Zfp593, Ydjc, Uba52, Krtcap3, Gm12732, Bola2, mt-Nd1, Phlda2, Uqcrc1, Ptges2, Polr2k, Timm22, Rapsn, mt-Nd4l, Gm16111,
H2aj, Gm3375, Rpl39, Snrnp25, Rrp9, Tatdn1, Serinc2, Gm6023, Romo1, Atg4d, Tmem120a, Nudt8, Atp5mc1, Krtcap2, Arrdc1, Gm12871, Rps14, Galk1, Prr7, Cyba, Mpnd, Cdkn1a, Klk8, Yif1b, GM43796,
Slc35h1, Mrps34, Ccnd3, Scand1, Gm4909, Akr7a5, Tomm40l, Dhps, Gadd45gip1, Bop1, Gm16570, AI846148, Gm16585, Sub1, Fhl3, Tst, Sirt6, Gadd45b, Farsa, Mrpl42, Dynap, Rnaseh2c, Mmp9, Ntmt1, Nsun5,
Cd320, Ndufa13, Lrwd1, Txn2, Gprc5a, Eif6, Nfkbil1, Tmem160, Fkbp8, Psmb5, Emc2, Gm27178, Rps15a, Pin1, Plac9, Ethe1, Pycr3, Sh3bgrl3, Tmem40, Mtrnr2l7, Tspo, Fads3, Exosc5, RP23-6C3.2, Ccn2,
Cdc42ep5, Fance, Lmbr1l, Rpl22l1, Mvb12a, Fxyd5, Nle1, Pgls, Mrpl14, Ptpa, Cox4i1, Selenom, Gipc1, Cox6a1, mt-Nd2, Fbxw9, Smim12, Trabd, Rce1, Ube2m, Psmg3, Bcl7c, Atp5mj, Rpl29, Fpgs,
Scrn2, Gm7336, Tmem222, Yif1a, Atp6v0c-ps2, Ercc1, Dusp9, Mvd, Mrps12, Trmt112-ps2, Pex16, mt-Nd3, Ctu2, Mri1, AI413582, Psmb10, Armc6, Gm8186, Whr1, Ube2v2, Pex6, Antkmt, Abhd17a, Pcsk4, Timm50,
Upp1, Cox14, Slc39a4, Pnkp, Gm11285, Aprt, Wdr54, Pet100, Gm8407, Pmvk, Pard6a, Rtn2, Pfdn4, Ptpn18, Rgs16, Gpr137, Rbck1, Polr2i, Gm44010, Dbndd2, Fbxl6, Tnfrsf12a, Trappc5, Krt5

Down-regulated or lower (250):
Prrc2b, Fem1a, Atp2a2, Ndst1, Map3k3, Msl1, Irf2bpl, Zfp664, Rere, Zfp646, Btg1, Arid1a, Socs7, Trio, Hcfc1, Spen, Igf1r, Trim8, Zfp608, Xdh, Srrm2, Nfya, Atp8b2, Snx18, Mmp14,
Cdkn2c, Setd1b, Alkbh5, Zfp217, Zcchc24, Sun1, Amotl1, Eif4g3, Tanc2, Snx33, Pip4k2b, Dag1, Tenm4, Nptx1, Dnajc14, Limd1, Hoxa6, Gtf3c4, Il6ra, Spata2, Zbtb7a, Pkd2, Tada2b, Nrp2, Olfm1,
Ern1, Polr1a, Extl3, Tsc22d2, Adgrl1, Arid1b, Sulf2, Pcyox1, Zfp629, Zfp609, Agap1, Pakap, Cep170b, Sipa1l3, B3gnt2, Zfta, Man2a2, Arhgef11, Gfod1, Fgfr2, Tsc1, Pdzrn3, Mon2, Dusp4, Rai1,
Ahnak2, Ptgfrn, Ext1, Srcap, Epn2, Scara5, Gata3, Steap3, Nfe2l1, Fryl, D630045J12Rik, Lrp1, Cp, Spn, Thap12, Rhou, Brd3, Taf5l, Dlg5, Eml1, Foxc1, Pkd1, Ubn1, Klf13, Adgrl2,
Fam168b, Irs2, Ank, Gm45140, Slc23a2, Pxdn, Bcl9l, Cdkn1b, Fat1, B4galt1, Tnrc18, Nav2, Arfgef2, Gon4l, Gm8203, Ifnar1, Camsap1, Asxl1, Rnf217, Slc22a23, Magi1, Kirrel1, Ptpra, Notch1, Zfyve1,
Prdm4, Zcchc14, Il6st, Ubr4, Abl1, Map3k5, Bcr, Npc1, Gm28661, Tmem127, Rps6ka2, Bace1, Snrk, Zc3h18, Atxn7l3b, Zfand2a, Tln2, Brpf3, Bltp2, Abr, Anxa11, Mex3d, Irf2bp2, Phlpp1, Ptpn14,
Jade2, Brd2, Flcn, Trim56, Tiam1, Map4k4, Zfp827, Trib2, Tpp1, Kmt2a, Adcy7, Kmt2d, Jun, Gm4202, Bcl9, Narf, Zc3h7b, Lamc1, Tulp4, Katnip, Cdc42bpb, Ep400, Fbxl14, Rptor, Zfp516,
Ankrd40, Mideas, Apcdd1, Hspa1b, Lhfpl2, Kdm3b, Synj2, Zdhhc5, Col4a1, Ltbp1, Fkrp, Lrig1, Spry1, Ski, Zfp740, Ppp1r15b, Kif3b, Gse1, Galnt2, Phf12, Col4a2, Adarb1, Col5a1, Spred2, Gprc5b,
Kat14, Atp6-ps, Fzd7, Tle3, Smad3, Fn1, Morc2a, Ahdc1, Tanc1, Trak1, Emc1, Mical3, Cnnm2, Zmiz1, Brd1, Glg1, Igsf3, Dgcr8, Rnf213, Trrap, Gpnmb, Zfp503, Aplp2, Tle1, Notch2,
Gns, Rragc, Gm7367, St3gal1, Dab2ip, Neo1, Ltbp2, Specc1l, App, Rbm15b, Ralbp1, Cdh1, Heg1, Nlgn2, Hectd4, Angptl2, Rab31, Tmppe, Kif13a, Ankrd11, Tnrc6c, Marchf8, Epb41l1, Rab11fip3, Sipa1l1

Gene list: Metastatic Competence Determined States GSE112038 1
Study: GSE112038
